Organism: Homo sapiens
Source: Harmonizome dataset NIBR DRUG-seq U2OS MoA Box Gene Expression Profiles (part 2 of 2)
Set type: drug perturbation
Association: gene-drug perturbation associations by differential expression of gene following drug perturbation
Measurement: gene expression by RNA-seq

Decreased expression, continued:
BAD, MTUS1, TPT1, DROSHA, HNRNPDL, SPIRE2, ASIC1, NFRKB, RCC2, PLEKHO1, PSMA7, STX1A, TSEN54, EIF4EBP2, RPTOR, RHEB, AGPS, VSIG10, SLC66A2, ALG12, C2orf42, CARM1, UNKL, ABCF1, OGDHL,
SNRPD2, PBK, RBM6, RBM3, AEN, SKA3, DTD1, MAPK9, DHX35, TMEM223, TAB1, CPA5, SLC41A3, FNTA, AIFM2, RPL3, L1CAM, RCAN3, HMBS, DHRS7B, TIMM29, PPP4R1, TP53I11, PFN1, DENR,
ORC3, TLK2, CCSER2, CBX5, EMC9, GNPNAT1, MRPL4, SF3A3, NUTF2, TROAP, NFS1, CEP131, UBC, EGFL8, CC2D2A, CARD10, HAUS4, TMOD3, PIAS4, CRMP1, MACF1, MFAP2, CYB5B, PHYKPL, CUEDC2,
RUFY1, NSUN4, ALDH3A2, RUVBL1, CHURC1-FNTB, PGRMC2, RASSF1, GLYCTK, DTL, ALDH1B1, FAM120A, ZMIZ1, HYLS1, RBBP7, CDK16, EHD4, DHCR24, MED25, MXD3, COMT, PPP3CA, SPARC, SLC27A4, EXOSC7, SYT17,
ZC3H18, SLC7A11, BMPR2, PSME3, IVNS1ABP, MRM2, ST20-MTHFS, HS1BP3, WDR77, ARHGAP11A, PPP4C, ARLN, ZNF747, KIF3B, CLPTM1L, C6orf89, RBM28, GNL3L, ZNF281, THEM4, KIAA1671, THYN1, CRTC3, SPOP, CASK,
SLC25A6, TUBA1B, PATZ1, CBX3, SLC43A3, MAD2L2, CLIP3, IGSF9, GORASP2, DNAJC21, COPA, MRPL40, POTEF, TCEAL2, STRN, ST3GAL4, KIF20B, PPP4R2, ACTN4, ZNF3, TBC1D9B, LAPTM4B, MRPL34, SEPTIN3, HIKESHI,
ANXA2, GLRX3, RACGAP1, ARAP3, IGF2BP2, MUS81, DDX10, MYRF, COPZ1, HDDC3, DIS3L, MMP24, CYSTM1, TOP2B, ATAT1, MRPL13, UXT, TNPO3, CCDC34, PRPF4, SC5D, BCL3, MINDY4, STARD7, UBA1,
RUNX2, SRSF7, ADAMTSL5, CCDC97, AFAP1L1, AATF, PLSCR3, PLAGL2, CHD3, ERC2, QTGAL, OXSR1, USP7, RPP21, NTM, KCNG1, RMI2, DPY30, CXXC5, CCT6A, ESPL1, CCNB1, SENP1, BRICD5, PIP4K2B,
ADAM19, PTBP3, CCT3, ACTR3, ARL2BP, RBPJ, SLC25A51, SAMD1, PCYT2, POU2F1, SEPTIN8, EMC8, DUSP9, ZNF33B, PARP3, KIFC3, SNAPC5, PHLDA3, MFF, CHCHD5, C1orf174, PHYH, SURF6, TRMU, TRIM58,
SLC71A2, ATP5PO, VGLL4, NEURL1B, REX1BD, ATP11A, TMEM200C, IGFBP5, ZBED1, CSNK1D, ZDHHC2, RBM17, TMEM268, LIMK1, SREBF1, NUBP2, ICE2, ANKRD13D, LASP1, CFAP298, ZNF74, WDR59, SEPTIN6, SLC29A2, MCM3AP,
ITPKA, CPSF6, ROCK2, DSTYK, ZW10, EPHB4, DCTN4, ZSCAN29, C15orf40, RNPEPL1, SAT2, AKR1A1, LONP2, PPHLN1, TMEM126B, PSMA1, GSPT1, NCDN, TLE5, UNK, FAT1, G3BP1, PEX10, FGD1, ADGRA3,
AIFM1, RTF1, TNS1, RNF8, ATAD3A, RPS16, DHRS7, MPPE1, EPB41, SNAP23, ZNF410, TADA3, NPPC, GPR162, PKN3, ARPC5, PFKL, DLST, STK24, BOP1, MOB3A, MALT1, MRPS16, IFT43, NUDT15,
ADNP, RPS26, TRPT1, CDC27, POGZ, ZDHHC7, PPARA, FAM20C, ZDHHC12, ANKRD40, MYO10, MAVS, EXOSC6, COPRS, BAIAP2L1, LRRC75A, DESI2, PRRX2, COPG1, SLX1B, TIGD5, EML3, DGUOK, ATIC, KIF20A,
MAK16, YWHAE, TSNARE1, AK4, VDAC3, RPN1, TMEM254, ENO2, MRPL43, CNIH1, PICALM, ZNF467, CENPS-CORT, GP6, IER5, CDC42BPA, MAPK8IP1, SLC2A10, TLE1, MYCBP2, TRAPPC1, CDC6, PIGQ, SPCS2, TXNDC5,
TAX1BP3, FAM89B, EIF3L, ZNF706, CAMTA1, RNF41, MFAP5, SMDT1, DCP1B, YPEL1, CMBL, PIK3C2A, DPYSL2, RHOG, RASA4B, AP3D1, NUP160, PEF1, FLNC, SNRPG, EMB, PLGRKT, CORO7-PAM16, FHOD1, RAB11FIP4,
FBLIM1, RMDN1, PKIB, CCT7, UBE2E2, OGFRL1, GLYAT, DRC4, EEFSEC, MPHOSPH6, TCFL5, WWC2, RTL8B, RNMT, ZNF598, MFSD2B, CHORDC1, UBQLN1, PNMA1, ZNF827, CDH24, HSD11B1L, THOC6, WASF2, MATR3,
IMPA2, SIK2, PGAM4, CREB1, MIEF2, MINK1, BCL9, LRP6, SURF2, R3HCC1L, VPS29, DUSP2, PAF1, ADI1, HSP90AA1, AP3S1, CTXN1, SHC1, DYM, BRF2, ZNF260, UNC13D, MRPL24, HPCAL1, PON2,
BTBD3, SLC37A4, TAF6, EDARADD, EBPL, EHMT2, DCLRE1B, PSMD1, DPY19L1, RABL6, FOXP1, USP47, MXI1, CCBE1, MRPS18B, NAPRT, HINT3, UBXN6, ZNF22, KCTD17, DUSP3, PARVA, PIP5K1C, HDAC5, VTA1,
MICAL2, CDAN1, CCDC50, CCND1, LCTL, PUS1, UBXN2A, BCAT1, MAF1, ST6GALNAC5, RPS17, CACNA1A, RAD21, AMPH, RC3H2, ZNF385A, PGP, ATAD5, PIGX, C11orf68, ACSS2, TPR, SRFBP1, USF2, CHD1L,
SLC27A5, BUD31, DENND4C, CENPA, PRDX3, MMAB, WDR1, PCBD2, C20orf96, GRINA, DNAL4, WNK1, MKRN2, KPNA2, CSNK1G1, EXOSC2, NACC1, AVEN, GUK1, CHMP7, DOCK2, KAZN, ZSCAN18, ARHGAP10, POFUT1,
POLR2B, EDIL3, MICOS10, ATP5PB, RAD9A, RPL27, TIMELESS, POLR2J3, MKNK2, PHTF1, PSPH, SLC38A12, NIN, ENO1, IQSEC1, RTKN2, DDIT4, BHLHE40, LUC7L3, POLR1B, C16orf95, POLRMT, THAP8, BBS7, GINS1,
TGFBR2, PFKM, NDUFA8, NEDD4, SERGEF, CLSTN1, KRT15, SRSF10, ARF3, TAC4, SLC25A26, KCTD21, TMEM184A, TBCCD1, TBC1D16, FMNL1, HNRNPM, COPS5, RNF213, RIMS3, SARDH, CALM2, DLGAP5, DUSP8, SRD5A3,
CTU2, SLC25A13, SAAL1, NCAM1, PPP1R11, XPO7, SDSL, SDR42E1, DBNL, RNF10, LDLRAD4, PEX11B, FANCI, ENDOD1, HDHD5, PPP2R5C, PRKCZ, WIPF1, CCDC28B, MRPS25, NUP98, CYP26B1, FLOT2, MON1A, JADE1,
VAMP5, PANK3, SEPTIN2, POLE4, DDX42, RUSC1, COPB1, UBE2N, JOSD2, AP3B1, ATP6V0E2, ACAD9, UBE3C, MAGEF1, PSMC5, CSTB, NDUFC2, FANCC, TBC1D7, PYGO2, ZC3H15, NBPF1, LHPP, TUBGCP2, STIMATE,
SENP2, CNOT7, SLC25A33, FTL, SLC27A3, SNRNP40, RSBN1L, ARHGEF17, SEMA4C, PDE7A, MRPS5, IDE, CLDN4, ILDR2, RTCA, EPB41L4B, POMT1, RAP1GDS1, SPATA20, NPM3, SNAP47, HYAL3, PNPT1, SLC39A13, GATAD2B,
HOXB3, MOB2, DCAF12, CMTR1, VANGL1, FTSJ1, EHBP1L1, RAB6B, TBC1D25, LRIG1, NPIPB5, B4GALT1, ACOT13, POLR2J2, GDE1, PFAS, NBAS, CUL7, GAS2L1, HOXC6, THAP3, PIGBOS1, EPC2, TENT4A, MAPKAPK5,
SCFD2, RAB4B, RIOX2, DHDDS, TUT4, ASPHD1, UHRF1, PCYT1A, CPLANE1, TMCO4, TRA2B, SHB, SLC7A8, PDE2A, ZNF185, AKAP9, RSL1D1, ELL, PRPSAP1, SEM1, KHK, PEX2, TRIM41, GMEB2, POM121C,
SYNC, CDPF1, PITX1, LRRC37B, SMC4, TCTN3, PFDN2, PPME1, SUMO1, MTMR3, HSPB2, CNN3, SH3BP5, PSMF1, PLCB2, ZNF251, TTI1, GNB1L, NACA2, PAPOLA, SLC6A9, VAC14, SIK3, KIF13A, RIPK2,
INPP4A, PLXNA3, TMEM237, DPM2, ZC4H2, PRKRIP1, PABPC1L, JADE2, ORMDL3, PSMD11, DNAJB6, PPP1R16A, TMEM14A, WTAP, HSPE1, METTL5, SCHIP1, MOB1A, CDK2, MLST8, DCBLD1, LIN7C, IFT122, ZNF280D, UBE2K,
EIF5AL1, PIGH, MCM10, TBL1XR1, THUMPD2, NFATC3, MGAT5B, OCIAD2, DDX60L, TMEM120B, MEX3A, AP1G1, VRK2, NRAS, ALKBH4, PSKH1, VAMP3, RFC2, ASCC3, MRTFA, SLC25A1, APBB2, TLCD3A, PLP2, INTS4,
KIF5B, CCDC47, LRP12, GTF2H5, ZMYND8, GPX8, TLE2, TOMM22, BRAT1, RHOC, PARP12, SAMM50, MAPK8IP3, MAP2K5, ADGRB2, LIMK2, PDLIM4, WAC, AMPD2, MAB21L4, MTMR2, WDR33, NDUFAF3, CREBBP, TARBP2,
UBR7, ECI2, KLC1, HNRNPUL2, STIP1, TBC1D14, SNX11, RBM10, USP32, VCP, CCDC124, GNB5, CACFD1, ADAT1, SLC44A2, RBM22, TPK1, COQ5, CLPP, ARHGEF10L, CENPVL3, SWI5, C12orf75, GMFB, ADRA2C,
RNF103-CHMP3, ESCO2, NCKAP1, CD81, SLC7A1, PCNX1, SECISBP2, TANGO2, SAP130, TMEM37, ITCH, PABPC1, TMEM120A, SACK1H, RAB26, MRS2, APPL1, GLMP, AKTIP, TOM1, ANXA3, PTMS, CBX6, ARMH3, XPOT,
PEPD, ARHGEF1, CCDC74B, YWHAZ, LRRC42, NOP58, NUBPL, FANCE, CREBL2, SNAPC2, ENOPH1, MPC2, TSLIG3A, TP53BP2, SND1, ZXDB, SLC16A2, CMC4, NCAPH2, MLPH, AGAP6, SLC9D1, DCTN2, ZNF213, SPPL3,
PCNT, PDS5A, SNN, PARP6, FIBP, PHLPP2, TIMM9, PPOX, ENHO, PFKFB3, KMT2E, R3HDM1, SKA2, MESP1, PTPN9, BRCA1, GLTP, PRKAG1, SEH1L, NUDCD2, POLE, TRIM56, LIN9, BRD4, MTMR4,
PIP4K2A, RSPO4, APPL2, PRIM1, GXYLT1, ACOT2, ROGDI, ECH1, NDUFAF2, ZC3H14, LIME1, NSMCE3, LTAP1, BTBD7, SPAG5, ETHE1, COL5A1, VPS35, TUBA1C, PLIN4, TULP3, FAABTP, MGST3, CPNE2, DALRD3,
LCK, FIBCD1, PDGFA, KLHL29, LINC02762, PRKD3, STXBP6, KCTD10, REPS1, CNOT10, PRR36, NMT2, GPR176, TRNAU1AP, TSC22D3, NDUFS3, NSF, SRP68, POLD1, NUP188, PTPN21, LYRM4, DDX1, TRAK2, AKAP8,
DMAC2, USP54, MIA3, TMEM53, ABHD12, RTKN, RPS15A, RAB18, TM9SF1, PTGR1, DHX57, MAPRE3, CANX, PRKCA, GBE1, MGMT, METRN, PAK4, CHCHD6, ZNF205, CC2D1A, FBXL16, DAAM2, SHC2, DIRAS1,
ERI1, NCOA5, SLC39A14, CCNG1, TMEM8B, GIGYF2, GPRIN1, NAXD, LPGAT1, SEC23B, ACADS, RIPK1, ELK4, NCAPD3, QRICH1, TMED4, MOB3C, STAB1, APTX, NRF1, OXA1L, RHOF, TZMP1, AXL, PHF10,
NUDT9, ARPC1B, ATG7, OSBPL9, ZNF33A, RITA1, GNL3, MAP3K12, RPL14, DDX6, CCDC24, TGFBR3L, NCF2, FLOT1, IDH3A, TMEM141, NCOA7, MSH6, URB2, PMVK, TRIP12, IQSEC2, LMO1, PLEKHA8, PRAG1,
THRB, MAOA, TCF25, HSF1, GATAD1, C2CD3, GPSM2, USP37, RAD18, MOCS2, RPS28, TIPIN, LAMA5, FBXW5, CLASP1, SLC25A19, PLPBP, SARS2, ARHGEF10, CAMK1D, GRSF1, DYNC1H1, CHEK2, NFKB1, PARD3,
TGFBRAP1, SMARCC2, DCAF1, CAPZA2, CTDSP1, SATB2, CTF1, TADA2B, ATF6, SACS, DERA, KCNH8, IMMP2L, EXTL3, MRPS11, ARL8A, TUBA3C, CAVIN1, HNRNPA0, POLR1A, ENOSF1, TCF12, MAP2K4, SNCG, RIPOR2,
FBXO42, AARD, DHX15, TRIP6, ARF6, GORASP1, CTDSPL2, GOLGA1, DAGLA, ZBTB42, PHLDA1, LDHD, RAB3GAP1, MBLAC1, HMGN2, C1QTNF12, NSMCE1, KLHL17, EPS15, INTS1, FAM20B, PYGB, FAM78B, VPS54, ADORA1,
MRPL11, GUF1, GHDC, TOMM5, SVBP, CDK5, PEX14, CCNE1, CHAC1, RDH13, SPC24, DNAJC25-GNG10, CNPY3, SLC12A9, MTHFD2L, DOK1, SETD7, ZNF239, PLEC, CCND3, SMIM3, ZNF282, CAPZA1, ARFGEF3, SNX6,
E2F7, CNFN, TRAIP, INTS10, TMEM234, CIAPIN1, WWC1, JAGN1, CMC2, BAIAP3, EIF3E, TMEM183A, SNX2, ZFHX4, TEKT4, RAB27A, USP6NL, RAD23B, ABCD4, TFCP2, RNF169, CDT1, PSD4, PTPRA, TK2,
ADCY6, THEM6, SRP54, MPZL1, MED9, PLEKHG4B, WDR45B, DIPK1A, CHEK1, METTL23, FYCO1, ANP32E, RPL21, CORO2A, DTNB, TMEM140, CCDC32, MSRB1, PXDC1, ZCRB1, ARHGAP35, WIPI1, NEK2, ZNF346, LRRFIP2,
TPMT, FBXO17, CIAO3, ARHGAP23, HMX2, CDCA3, TRIP11, RNF135, USP48, POLM, PYURF, LIX1L, LSMEM2, PREX1, SUPT16H, NUDT18, SOX18, ZNF627, CKAP2, PKN2, STX2, CCDC137, CUEDC1, POLGARF, THAP4,
PDGFRB, PRPF3, PBX1, SP100, INPP5A, TANGO6, TMEM255A, TAB2, PPP1R37, GATA4, CPOX, QDPR, ACKR3, KDM5A, ADIPOR2, CDC42BPB, YBX3, TIGAR, SPATC1L, CIZ1, SLC46A1, ZBED4, MOCS1, DLL3, CASC3,
JPH3, C6orf47, FIZ1, KLF3, XAGE5, HERC6, MAPK1, DZIP1, WASF1, CHFR, MAPRE2, NSD1, NEDD8-MDP1, HEBP2, PPP1R9B, MPLKIP, YIPF6, TUBB6, SETD3, TSHZ3, OAS3, DCUN1D4, MALSU1, SCAMP5, SNX8,
NISCH, HIF1AN, XTBD1, USP24, EXOSC8, MRPL33, CTCF, ERO1A, GJD3, KDELR2, ANKRD2, GOLGA4, CTTNBP2NL, SUPT5H, CD276, ZNF143, CPSF7, NPEPPS, FUT1, ITSN2, NRXN2, BCL2L12, STAG2, PPP2R1A, TIMM23,
PALM3, TDRD3, ZNF451, SLK, CTNNA1, SQLE, UBAP2, GCLM, C8orf58, ATP5F1A, PTGES3L-AARSD1, RNF34, SYNJ2, SELENOT, FAM193A, SEPTIN10, SNX3, TOMM40L, GON7, PDRG1, COX15, TTC39C, CASP6, SMURF2, HMGN1,
LMBR1L, PTPN18, TAFA5, ZNF512, CAMKK2, IPO5, SPTAN1, NOL10, LYPLA2, RHOT2, RPEL1, CAPN15, PRKCQ, KIF23, PXYLP1, BIN3, HSDL2, SAMHD1, PSME1, DIAPH3, MGAT5, SMIM8, MAP7D1, SNRNP48, DBF4,
NVL, TIAL1, TKFC, HUS1, MORN4, MBD5, TATDN3, SYNCRIP, S100A3, NT5C2, OSGEP, PKP3, TICAM1, LARGE1, KMT5A, P4HB, PDK2, STMN3, TRAK1, CENPI, METTL9, U2SURP, BEX3, ERC1, TBCD,
TREH, ERLIN1, KIF1C, P2RX4, LYSMD4, DSTN, ZC3H7B, TRIM3, DMKN, TPD52L2, RABEP2, TICRR, DHX16, GABPB1, HINT2, NLGN2, DYNLL2, IL18BP, MRI1, C1orf159, EFNB3, GMEB1, MRNIP, PUF60, KIRREL1,
PLPP2, DNAJB12, CDC25B, NTMT1, GPSM3, SGMS1, REXO4, RPL6, HOXA10, CENPE, EIF3D, MRPL48, CCDC163, TCF7L2, SLC67A1, PTOV1, ARHGEF7, WNT10A, SDHAF2, ABCF2, TCERG1, E2F2, HOMER2, L2HGDH, AP2A2,
TRIM27, GGTLC2, NIPSNAP3A, SMARCAL1, HNRNPH2, STN1, PRELID3B, TMEM116, ANGEL2, PHF13, COX18, BIRC7, PFKFB2, CSTF2, DEPDC1B, ANO2, CCDC12, FECH, NDUFV2, AVL9, SOCS4, MAT2A, SNF8, MEIS1, XBP1,
CACNB1, SLC6A16, SLX4, MYL12B, NDUFS4, MOB3B, TMSB15B, CARS2, GTF2F2, TYK2, DHX30, SHMT1, SCAMP3, DCAF10, CKAP4, TAOK2, TM2D2, EDC4, EIF3C, ACOX1, KCNC4, HMGB3, NOLC1, PAWR, EIF4H,
PSD3, REXO2, ARHGAP29, POC1A, ZFHX3, KLHL2, ZFAT, TMEM150A, COL1A1, MYO1B, KCNN1, MYL2, NCLN, PBX3, RAB2A, GLI3, RFK, WIZ, ANKHD1-EIF4EBP3, RBPMS2, AKR1B1, HOXB9, RAD50, PPID, PCDHB5,
DDX39B, RNF5, RAD51, SH3D19, FNBP1L, MAST2, ADRA1B, BRD3, VPS26B, GPC6, LYPD6, PRRT3, WDHD1, PVR, SETD1A, C1GALT1, PUM2, MBD6, HNRNPH1, CDCA2, PTCD3, GGCT, IPO8, LRRC3, TRIM32,
SMPDL3B, CHMP6, NUDT19, KYAT1, COG2, DGKD, COX16, ADCY7, POLDIP3, HIP1, SMOX, SURF4, MMP23B, OTULINL, CTSF, PIKFYVE, NDFIP1, MRPS17, CDC42SE1, BLM, NUP210, CNTROB, PPP1R21, UBR5, PLEKHA2,
GOLGB1, SEC61B, PHF12, GMCL1, GSK3B, PSMD8, DGAT2, PRIM2, DTX1, DCAF4, ZNF766, ILRUN, NAA60, UBQLN2, NOL4L, ZNF608, FTSJ3, CAMK4, DTX3, EXOC4, CWC27, TMEM51, EZHIP, MUC4, PHF23,
EIF3M, C12orf57, AIDA, FKBP5, COQ2, MBNL1, PPP1R13L, CCDC62, ROBO3, PRDM11, ZNF528, ACCS, SLC25A35, TMED9, ANKRD17, ARFGAP3, PARS2, PPAN-P2RY11, NF1, ARL3, SETMAR, AP1G2, ABCC10, DNAJC13, DPYSL5,
TRIM47, TPST1, PANX2, RBSN, MYO5A, LRCH4, TULP4, LDHB, ZNF71, PARD6G, FKBP1C, ABHD4, RIC8A, METTL3, TPST2, ZMPSTE24, NUDT13, MED20, MGST1, EXOSC3, NBDY, SOCS6, EPC1, CFAP36, INTS7,
TSR3, LMTK3, RAB5C, LSM12, SCX, SLC38A2, ASCC1, HSH2D, GART, OCRL, MCU, PSPC1, PSME4, CPNE1, SLITRK5, SPAST, LANCL1, SREK1, MLF2, PIAS3, FIGN, NUMA1, THAP11, CCDC88B, SMG5,
HNRNPU, CUX1, AK6, ST6GALNAC4, BLVRA, SFI1, SIN3A, HMG20A, MAGEA8, AGO3, DFFA, PPT1, RNF20, ZIM3, YY1AP1, NUAK1, TRIM73, ENDOV, WAPL, DOCK5, SLC22A17, WSB2, BORA, HNRNPF, ANO6,
ADAM12, GGT7, TUBE1, SLPI, ABRAXAS1, SMAD7, C1QTNF2, HSD17B14, SF3A1, RABEP1, ESD, NPRL2, ETFA, SLC25A24, MORF4L2, ZNF526, LOC102724560, TEX2, ALPK2, RPS23, TSPAN17, TRAM1, PHF1, DCHS2, ZNF775,
PHLDB2, CHD1, RALGAPA2, MYBBP1A, COX11, CNOT6, PRPF31, AEBP2, GTPBP3, MRPL54, REV1, PAX5, MYO9B, SS18L1, PRTFDC1, GLIPR2, VTI1B, LSM6, NTAN1, SMARCAD1, RAB11FIP3, SAMD10, FDX2, RPGRIP1L, GRAMD1A,
BCL2L13, WDR62, PRICKLE1, USP12, MFNG, RBMX2, LANCL2, ZNF45, TRIM45, TPM3, FUT8, GLRX5, PRKAR2B, RPF2, PPP1R3E, RPS6KA2, TMEM271, MED6, CLN8, AKAP10, EID2B, INHBE, TEDC1, PSMD7, GEMIN4,
HDAC2, SLC22A5, FBXO2, COMMD3, KATNBL1, CBFB, DNMBP, POLR2C, BCLAF1, RB1, SLC25A42, NDST1, FEZ2, PKD1, FXR1, PSENEN, ZFP91, FBXO28, SALL2, OTUD7B, NOTCH2NLC, PHF21A, DRAM2, EIF3H, FMR1,
SUMF2, CHML, TMCC2, PARN, ESYT1, USP13, PDE10A, CNOT9, TTC3, PHC1, ARRB1, NDC80, TRMT44, ASB8, SH3KBP1, ZNF395, KCNIP3, ANKRD27, ZNF662, TNFRSF25, MB21D2, SLC25A12, MTMR12, HSPH1, TMEM175,
FAM217B, ARFGAP2, LOXL3, NDC1, RNF26, SNCB, THOC2, COQ3, PCNP, MVP, RAD17, GRB2, HOXC11, RAC2, AGAP5, AGO1, DDX51, MTMR14, RASSF2, NREP, ARVCF, TMEM167B, ZC3H10, DENND4A, CRLF3,
EXOC6B, LYRM1, ZSCAN32, IWS1, IRF2BPL, MTFR2, KLHL22, LIF, VPS39, HDHD2, SYT3, WASHC2C, GAPVD1, ADAMTS12, KATNAL1, CCDC88A, CNKSR3, IREB2, ZNF641, UMAD1, RAB3IL1, CDR2L, CDR2, CREBZF, GALNT10,
SEC22A, SHISA5, RIC1, ZNF671, NCOA6, PHETA2, GNPDA2, LEMD2, TBK1, PEX13, CORO1C, IP6K1, CUL4B, GLS2, PCGF3, LRRC28, VPS25, CCDC120, NEU3, UBL7, RASGRP2, SF3A2, TOMM40, DOLPP1, CYFIP2,
ZBED3, ARHGEF12, SUCLG2, SPRED1, GNAZ, KPNA1, ECPAS, DAB2IP, CCHCR1, VMP1, CLTCL1, RBM39, LPP, MINDY1, CELF1, UTP20, NDUFS1, BCAR3, HDAC8, JMJD4, C2orf68, VAV2, PYDC1, ZSCAN9, PTPN2,
AREL1, SF3B4, UCKL1, TARDBP, AKT1, AGO2, LETMD1, DPH5, FAM91A1, BRI3BP, TUSC1, HOXD9, VPS36, GNGT2, ZNF620, SON, RASGEF1A, ITGB3BP, OTUD3, KANSL1, PARP9, ZGLP1, C19orf44, TTC39A, KLHDC4,
DST, PHTF2, MTIF2, BTBD2, TRIM69, MAST3, PEX3, RNF185, NKTR, PIP4P1, MAP3K9, MAGEA3, UTRN, LGALS8, D2HGDH, STAT1, TTLL1, ANKRD50, MTA1, RCAN2, NCOA1, CEP97, CUTC, PCDHB11, SEPTIN7,
TPM4, RRAGD, TMEM143, MSTO1, CDH2, ATXN2, GLYR1, BCAP29, CCDC69, RAB8B, ZBTB44, BLACAT1, TUB, PSMD14, CRIP2, STOML1, GGT1, EXOSC5, TRAPPC9, DNTTIP1, PACS2, TTC7B, TCF20, MPHOSPH10, TMEM231,
ZCCHC2, VIRMA, TGOLN2, SEMA3F, SMAD2, GPX7, HAUS7, ZBTB24, ZNF771, MANSC1, RCC1, POLR3G, FAM149B1, HAUS2, EIF2S1, RPL12, AP2B1, PGM5, NUDT14, FBF1, GLP2R, PNISR, HBS1L, DONSON, N4BP2L2,
PTBP1, SUN3, ENC1, ZNF613, TSPAN14, PPDPF, DHRS13, ASRGL1, IFT88, SH3PXD2B, CFAP97, BPTF, ELFN2, KLHL7, GPSM1, PYCR3, NIPA1, ZNF397, ZBTB22, ALPL, TRABD2B, CAV2, TYW1, TSNAX, WWC3,
C2orf81, TXNDC11, STRADB, TCTA, EIF4ENIF1, NCAPG2, GFM1, TTC31, EIF2D, PCNX3, DAXX, LSM5, SSB, NR1H3, DNAJC14, DIAPH1, HTR1D, RAB20, CTNNBL1, SLC35A4, SMURF1, DNAJC2, TRAM2, PNKP, ZYX,
ATG3, HMGA2, CEP41, COL18A1, RDH11, MRPL52, GPATCH11, DNLZ, ZNF488, RFX2, EXOSC1, RBBP4, R3HDM4, UBOX5, CNPPD1, XRN2, SLC25A32, CACNA2D4, GET1, ZNF326, LRRC8A, VPS35L, FZD2, MIMS2, SIRPA,
SCLT1, TPGS1, SETD5, DENND4B, PITPNM3, GAK, TFDP2, TATDN1, FUBP1, FBXO45, ZNF695, METTL2A, TLN2, ZNF783, MEX3D, BMP4, LRP8, C1orf50, L3MBTL2, CRBN, MBOAT7, KCTD3, NES, TRIM66, CTNND1,
OSGEPL1, DCHS1, LIMCH1, IQCC, TMEM250, RDX, HILPDA, DNAJC3, BTBD10, SLC12A6, EEF2KMT, TUBGCP5, TOPBP1, GPATCH4, LZTS1, PLEKHG4, ARHGEF11, ZNF516, SLTM, HOXB7, UBXN11, S1PR3, BBS4, RAB35, CCNB1IP1,
RWDD4, VPS16, BBX, BTRC, PAOX, RHPN2, RANBP3, TMEM38A, NSD3, EBI3, PRMT2, ZNF16, ZDHHC20, ANKRD34A, FNDC10, MAP3K6, HIF1A, B3GLCT, STRADA, TMEM50A, FAN1, PTP4A2, GPR39, SYCE1, PPP2R5B,
TNRC6B, NAB2, EVL, KDM4B, ITSN1, APOLD1, PKD1L2, VEZT, THSD8, INVS, FGF21, GPATCH8, CEP72, NLRC5, RNF40, HOXB5, SUSD6, SLC25A22, TIPRL, MTFMT, UBLCP1, SGO1, ISCA2, STX12, CNPY4,
JMJD1C, LRFN3, REEP3, IL31RA, MNT, RAPGEF2, METTL2B, GPC2, PWWP2B, MLXIPL, MPP3, MAP3K4, KIF24, PPP1CB, TIGD1, OLFM2, CHRNA4, DNAJA1, WNT4, TNFRSF12A, CHST6, TSG101, DTX3L, CCT2, ING4,
CMAS, SRPRB, P2RX5, UPK3BL1, NAGK, NUMB, OLFML3, SAFB2, ZFP82, PTAR1, PHKB, TOX2, LZTS3, RACK1, GCFC2, AZIN1, WDR37, TMEM39A, OSGIN1, ATF7IP2, ZNF83, GOSR1, GNA11, ZDHHC23, ACVR1B,
PRELID3A, TMPRSS5, ELL2, PAPSS2, GNPAT, NUDT22, TP53I13, GDNF, WDR82, IFRD1, NPIPB15, WDR35, DDB1, COPS6, PLEKHG2, MRPL35, MOK, ABLIM3, SNRNP35, RER1, FEN1, FEM1B, USP4, FAM131C, SLC11A2,
TCEANC2, NCBP1, TAF11, APBB1, BHLHE41, ABCC4, ORMDL1, GEMIN8, GIT1, APOL1, ADCY8, CGNL1, PGCKA1, C2CD4C, RFTN1, ZNF174, FUNDC2, GNB4, DCAF15, RPH3AL, RABIF, ZNF24, RTCB, DCLRE1C, CYB5R5,
FBXW11, MED15, PRXL2C, SEC24B, ZCCHC9, GTF2H2, RHBDL3, AUTS2, MAPK6, ZMYND19, ARMCX5, ASL, WDR41, GTPBP6, TAF9, COPS4, ITPK1, DNAJC15, ZNF652, RPIA, ZBTB47, COQ10A, PVALB, CASKIN2, FAM131A,
ATXN10, PDIA6, ASB13, PIGL, AP5S1, KAT7, ZNF26, CHCHD4, ANO8, TCEAL8, TOP1MT, OSCP1, CYB561D1, DNM1, NOVA2, ZSWIM1, SMPD2, NLRP2B, GOPC, RANBP10, TMEM131, ARL5A, UBASH3B, GPHN, SMIM13,
GSKIP, NIT2, INTS2, PPP3CC, ZNF487, USP19, CDC42SE2, ZXDC, BEND5, HOMER1, ZSCAN25, GEMIN2, NFIA, KLF12, SLC4A3, BRWD1, NDUFAF1, SCAF1, CLTA, HOXC8, C12orf76, CD99L2, DOCK7, PTEN, CLIC4,
MTHFSD, EFR3B, INO80, FGF11, C18orf32, TRIM14, COQ4, FOXF2, CDC25A, PTS, SRC, NFIX, CIB2, MVB12B, DENND11, PPARG, NT5M, GPAT2, SMCR8, PLAU, CCDC188, CDKAL1, AZIN2, SPIDR, TMEM176B,
ZNF90, CEP170B, NDUFC2-KCTD14, FAM114A2, AIF1L, TMEM63B, RPS4X, LRRN2, FLNB, CARMIL2, IQCB1, IFT54, UFSP2, PPP1R18, LMO7, NFKBIZ, TASOR2, PTPRR, RALGDS, TEX264, HSD17B10, BCL11A, SUN2, FOXN3, MSN,
DNMT3A, PPA2, TMEM256, RERE, RAB17, DHRSX, KAT14, CEP57, ZBTB7B, LITAF, ALDH4A1, TAF8, PSMA4, ZKSCAN2, DTNA, PPP2R5E, PRUNE1, SLC35E1, CCAR2, MTREX, CRYGS, TNNT2, COQ9, RPAP3, PRICKLE2,
APOBEC3F, REEP1, HSPA4, AURKC, XRCC5, ZNF549, CNIH4, FLVCR2, SPC25, COMMD9, NRTN, BICRAL, ZSCAN21, UBQLN4, SNW1, ZNF764, XYLB, SFMBT1, TLK1, FBXL3, POLR2G, KIAA0586, HM13, PRR5, B4GAT1,
ATXN7L2, PI4KA, NSUN7, ZNF532, PTK7, PIK3IP1, BRSK1, IFNLR1, STRA6, PRICKLE3, CEBPZOS, POLK, CABIN1, RNF38, BAALC, ALG9, MAPRE1, RNF19A, PAM16, PRPF6, UBR1, GTF3C6, RIN2, CPPED1, SIAH2

Gene list: AC-35-CK01_10uM
Dose=10uM, Mitonafide (Novartis, 327044)
Link: https://pubchem.ncbi.nlm.nih.gov/compound/327044
